CPC012 HT29 6H-trichostatin a-10.0
Homo sapiens, Enrichr library LINCS L1000 Chem Pert

Set type: genes differentially expressed after treatment with a drug or compound
Resource: https://clue.io/

Up-regulated or higher (145):
- COL18A1 (collagen type XVIII alpha 1 chain)
- ALDH1B1 (aldehyde dehydrogenase 1 family member B1)
- BIRC2 (baculoviral IAP repeat containing 2)
- GBE1 (1,4-alpha-glucan branching enzyme 1)
- PAX8 (paired box 8)
- ST3GAL6 (ST3 beta-galactoside alpha-2,3-sialyltransferase 6)
- PTK2B (protein tyrosine kinase 2 beta)
- C3orf36 (chromosome 3 putative open reading frame 36)
- EPHA3 (EPH receptor A3)
- ZNF586 (zinc finger protein 586)
- DR1 (down-regulator of transcription 1)
- CA12 (carbonic anhydrase 12)
- E2F3 (E2F transcription factor 3)
- DNASE1L3 (deoxyribonuclease 1L3)
- FOXO4 (forkhead box O4)
- FGF8 (fibroblast growth factor 8)
- PRCP (prolylcarboxypeptidase)
- AKR1C2 (aldo-keto reductase family 1 member C2)
- ABR (ABR activator of RhoGEF and GTPase)
- BAP1 (BRCA1 associated deubiquitinase 1)
- DAPK1 (death associated protein kinase 1)
- CREG1 (cellular repressor of E1A stimulated genes 1)
- HERC6 (HECT and RLD domain containing E3 ubiquitin protein ligase family member 6)
- GADD45A (growth arrest and DNA damage inducible alpha)
- HMGXB4 (HMG-box containing 4)
- ARHGAP28 (Rho GTPase activating protein 28)
- TM9SF3 (transmembrane 9 superfamily member 3)
- BAX (BCL2 associated X, apoptosis regulator)
- CDK10 (cyclin dependent kinase 10)
- CCNA2 (cyclin A2)
- APOE (apolipoprotein E)
- C9ORF38
- APAF1 (apoptotic peptidase activating factor 1)
- CCDC59 (coiled-coil domain containing 59)
- EMG1 (EMG1 N1-specific pseudouridine methyltransferase)
- DST (dystonin)
- ARIH1 (ariadne RBR E3 ubiquitin protein ligase 1)
- IFT81 (intraflagellar transport 81)
- TAF9B (TATA-box binding protein associated factor 9b)
- TRIM2 (tripartite motif containing 2)
- FBXL6 (F-box and leucine rich repeat protein 6)
- PAGR1 (PAXIP1 associated glutamate rich protein 1)
- CCKBR (cholecystokinin B receptor)
- ARPP19 (cAMP regulated phosphoprotein 19)
- AKAP10 (A-kinase anchoring protein 10)
- DNAH3 (dynein axonemal heavy chain 3)
- DCTD (dCMP deaminase)
- KYAT3 (kynurenine aminotransferase 3)
- ATXN2L (ataxin 2 like)
- GZMK (granzyme K)
- FSHB (follicle stimulating hormone subunit beta)
- KIT (KIT proto-oncogene, receptor tyrosine kinase)
- FAM182B (family with sequence similarity 182 member B)
- GNAI3 (G protein subunit alpha i3)
- CTBP1 (C-terminal binding protein 1)
- ALAS1 (5'-aminolevulinate synthase 1)
- ZNF593 (zinc finger protein 593)
- ITFG1 (integrin alpha FG-GAP repeat containing 1)
- GNAQ (G protein subunit alpha q)
- FZD7 (frizzled class receptor 7)
- ARHGDIA (Rho GDP dissociation inhibitor alpha)
- CCND2 (cyclin D2)
- CEACAM3 (CEA cell adhesion molecule 3)
- CELSR3 (cadherin EGF LAG seven-pass G-type receptor 3)
- GHR (growth hormone receptor)
- DMAC2 (distal membrane arm assembly component 2)
- CLEC16A (C-type lectin domain containing 16A)
- CACYBP (calcyclin binding protein)
- DICER1 (dicer 1, ribonuclease III)
- ELK1 (ETS transcription factor ELK1)
- CCN1 (cellular communication network factor 1)
- CDC5L (cell division cycle 5 like)
- TJP1 (tight junction protein 1)
- HMOX2 (heme oxygenase 2)
- STK10 (serine/threonine kinase 10)
- BABAM2 (BRISC and BRCA1 A complex member 2)
- BNIP3 (BCL2 interacting protein 3)
- ISOC1 (isochorismatase domain containing 1)
- GALC (galactosylceramidase)
- TEDC2 (tubulin epsilon and delta complex 2)
- BSPRY (B-box and SPRY domain containing)
- NSG2 (neuronal vesicle trafficking associated 2)
- C10orf95 (chromosome 10 open reading frame 95)
- PLS1 (plastin 1)
- RELB (RELB proto-oncogene, NF-kB subunit)
- CCDC144A (coiled-coil domain containing 144A)
- IGHM (immunoglobulin heavy constant mu)
- PROS1 (protein S)
- ECEL1 (endothelin converting enzyme like 1)
- APBA1 (amyloid beta precursor protein binding family A member 1)
- LAMA3 (laminin subunit alpha 3)
- SDHAF3 (succinate dehydrogenase complex assembly factor 3)
- CSF2RA (colony stimulating factor 2 receptor subunit alpha)
- ANKRA2 (ankyrin repeat family A member 2)
- ANGPTL2 (angiopoietin like 2)
- C1orf35 (chromosome 1 open reading frame 35)
- DDX42 (DEAD-box helicase 42)
- CPNE6 (copine 6)
- DAG1 (dystroglycan 1)
- EDEM3 (ER degradation enhancing alpha-mannosidase like protein 3)
- ETV2 (ETS variant transcription factor 2)
- C11orf71 (chromosome 11 open reading frame 71)
- DNMT3L (DNA methyltransferase 3 like)
- DMWD (DM1 locus, WD repeat containing)
- ABRAXAS2 (abraxas 2, BRISC complex subunit)
- DMTN (dematin actin binding protein)
- EPOR (erythropoietin receptor)
- NR2F6 (nuclear receptor subfamily 2 group F member 6)
- DKK3 (dickkopf Wnt signaling pathway inhibitor 3)
- AIRIM (AFG2 interacting ribosome maturation factor)
- CD2BP2 (CD2 cytoplasmic tail binding protein 2)
- CEP72 (centrosomal protein 72)
- HSPH1 (heat shock protein family H (Hsp110) member 1)
- ARID1A (AT-rich interaction domain 1A)
- MELK (maternal embryonic leucine zipper kinase)
- BICC1 (BicC family RNA binding protein 1)
- POGLUT2 (protein O-glucosyltransferase 2)
- CREBL2 (cAMP responsive element binding protein like 2)
- AKAP1 (A-kinase anchoring protein 1)
- ALDH7A1 (aldehyde dehydrogenase 7 family member A1)
- CCT8 (chaperonin containing TCP1 subunit 8)
- CLDN15 (claudin 15)
- PPIG (peptidylprolyl isomerase G)
- ALOX15 (arachidonate 15-lipoxygenase)
- DLGAP2 (DLG associated protein 2)
- VWA7 (von Willebrand factor A domain containing 7)
- AOC3 (amine oxidase copper containing 3)
- ATF5 (activating transcription factor 5)
- CPN2 (carboxypeptidase N subunit 2)
- MIIP (migration and invasion inhibitory protein)
- MBNL2 (muscleblind like splicing regulator 2)
- ZNF451 (zinc finger protein 451)
- AP1G2 (adaptor related protein complex 1 subunit gamma 2)
- FBXL14 (F-box and leucine rich repeat protein 14)
- CCNA1 (cyclin A1)
- MPIG6B (megakaryocyte and platelet inhibitory receptor G6b)
- DUSP1 (dual specificity phosphatase 1)
- SLC14A2 (solute carrier family 14 member 2)
- IKBKB (inhibitor of nuclear factor kappa B kinase subunit beta)
- MTMR7 (myotubularin related protein 7)
- RIPOR1 (RHO family interacting cell polarization regulator 1)
- CTNNA1 (catenin alpha 1)
- FBXO24 (F-box protein 24)
- DHRS12 (dehydrogenase/reductase 12)
- GTF2H3 (general transcription factor IIH subunit 3)

Down-regulated or lower (86):
- PUM2 (pumilio RNA binding family member 2)
- GUF1 (GTP binding elongation factor GUF1)
- SH3BP5 (SH3 domain binding protein 5)
- TM4SF1 (transmembrane 4 L six family member 1)
- FBXO28 (F-box protein 28)
- CLCNKB (chloride voltage-gated channel Kb)
- B3GALT1 (beta-1,3-galactosyltransferase 1)
- EPHA4 (EPH receptor A4)
- CTRB2 (chymotrypsinogen B2)
- PRR15L (proline rich 15 like)
- CALY (calcyon neuron specific vesicular protein)
- CYP2A7P1 (cytochrome P450 family 2 subfamily A member 7 pseudogene 1)
- CNOT7 (CCR4-NOT transcription complex subunit 7)
- CROCC (ciliary rootlet coiled-coil, rootletin)
- ALX3 (ALX homeobox 3)
- PSMD10 (proteasome 26S subunit, non-ATPase 10)
- ARID5B (AT-rich interaction domain 5B)
- OR7C1 (olfactory receptor family 7 subfamily C member 1)
- COA1 (cytochrome c oxidase assembly factor 1)
- NIPSNAP1 (nipsnap homolog 1)
- CTNND1 (catenin delta 1)
- FKBP1A (FKBP prolyl isomerase 1A)
- METRN (meteorin, glial cell differentiation regulator)
- MYO1F (myosin IF)
- TP53BP1 (tumor protein p53 binding protein 1)
- ATP6V0C (ATPase H+ transporting V0 subunit c)
- TNPO2 (transportin 2)
- BMP7 (bone morphogenetic protein 7)
- CSPG5 (chondroitin sulfate proteoglycan 5)
- CHL1 (cell adhesion molecule L1 like)
- AKR7A3 (aldo-keto reductase family 7 member A3)
- CD6 (CD6 molecule)
- HR44
- HFE (homeostatic iron regulator)
- RECK (reversion inducing cysteine rich protein with kazal motifs)
- PCM1 (pericentriolar material 1)
- STAT5B (signal transducer and activator of transcription 5B)
- EXOSC4 (exosome component 4)
- MYCBP (MYC binding protein)
- RFX5 (regulatory factor X5)
- DPH5 (diphthamide biosynthesis 5)
- CDX1 (caudal type homeobox 1)
- ADGRE3 (adhesion G protein-coupled receptor E3)
- GPR137 (G protein-coupled receptor 137)
- TMCO1 (transmembrane and coiled-coil domains 1)
- BLZF1 (basic leucine zipper nuclear factor 1)
- DAXX (death domain associated protein)
- AKR1C1 (aldo-keto reductase family 1 member C1)
- ASGR1 (asialoglycoprotein receptor 1)
- DMAC2L (distal membrane arm assembly component 2 like)
- USP14 (ubiquitin specific peptidase 14)
- SLC25A46 (solute carrier family 25 member 46)
- FGFR2 (fibroblast growth factor receptor 2)
- CCT2 (chaperonin containing TCP1 subunit 2)
- AK4 (adenylate kinase 4)
- NUS1P3 (NUS1 pseudogene 3)
- LILRB3 (leukocyte immunoglobulin like receptor B3)
- CCDC88A (coiled-coil and HOOK domain protein 88A)
- TUBB6 (tubulin beta 6 class V)
- INPP5B (inositol polyphosphate-5-phosphatase B)
- SMNDC1 (survival motor neuron domain containing 1)
- APC2 (APC regulator of Wnt signaling pathway 2)
- CBS (cystathionine beta-synthase)
- ARHGAP25 (Rho GTPase activating protein 25)
- TMPRSS3 (transmembrane serine protease 3)
- BECN1 (beclin 1)
- ACTR2 (actin related protein 2)
- FOXF1 (forkhead box F1)
- TMEM161A (transmembrane protein 161A)
- BBS7 (Bardet-Biedl syndrome 7)
- CEP57 (centrosomal protein 57)
- C7 (complement C7)
- ELAVL1 (ELAV like RNA binding protein 1)
- GOLPH3 (golgi phosphoprotein 3)
- MST1R (macrophage stimulating 1 receptor)
- EPHA3 (EPH receptor A3)
- RERE (arginine-glutamic acid dipeptide repeats)
- BAHCC1 (BAH domain and coiled-coil containing 1)
- KRT19P2 (keratin 19 pseudogene 2)
- YRDC (yrdC N6-threonylcarbamoyltransferase domain containing)
- TSPAN3 (tetraspanin 3)
- ACTR5 (actin related protein 5)
- NUSAP1 (nucleolar and spindle associated protein 1)
- CRIM1 (cysteine rich transmembrane BMP regulator 1)
- DLGAP4 (DLG associated protein 4)
- CMKLR1 (chemerin chemokine-like receptor 1)
